CPC008 HEPG2 6H-BRD-K97936712-10.0
Homo sapiens, Enrichr library LINCS L1000 Chem Pert

Set type: genes differentially expressed after treatment with a drug or compound
Resource: https://clue.io/

Up-regulated or higher (66):
CASKIN2, KIRREL1, FDFT1, ATP2B3, ACSBG1, AASS, ARHGAP35, ARL6IP1, AQP1, B4GALT4, EN1, KIF5C, CHD7, JPT2, CD22, PAGR1, ATP11A, CARMIL1, FBXL12, CCL18, CCR9, RAC2, SMNDC1, ADCY2, NALF1,
KCTD5, CHD8, ZNF273, URI1, SLC5A6, ABCA1, CALU, NPHP4, CCKBR, CACNG5, COL10A1, CTRL, DPYSL3, CA14, FAM153A, EP300, COPZ2, ADRA2A, FAM149B1, UTP14A, CD81, ANKRD12, HNF4G, ATP2C1, CACNG4,
NOX4, CLN8, CLN3, C14orf93, HCG4B, LAP3, ATXN10, ARHGAP33, CST8, NPR2, GTF2E2, RNGTT, BCLAF1, HOMER2, DCAF8, DERA

Down-regulated or lower (32):
ACAA1, ACKR2, ACP1, AJAP1, ARL15, C3, CCL22, CCND3, CDHR1, CENPC, CEP164, CRLF1, CTSD, DAXX, DDR1, DECR2, DHRS2, DRD2, EML3, GABPB1-IT1, GATA3, GNPDA1, HFE, HOXD10, KRT31,
LONP2, NRAS, OXCT1, PPP1R17, RNPS1, SCP2, WASHC4
